Vortioxetine_SW 900
Homo sapiens, Harmonizome dataset Tahoe Therapeutics Tahoe 100M Perturbation Atlas

Vortioxetine perturbation in SW 900 cell line (Tahoe Therapeutics)

Set type: drug perturbation
Association: gene-drug perturbation associations by differential expression of gene following drug perturbation
Measurement: gene expression by RNA-seq

Increased expression (100):
- PTGS2 (prostaglandin-endoperoxide synthase 2)
- FN1 (fibronectin 1)
- CYP1B1 (cytochrome P450 family 1 subfamily B member 1)
- ITGA1 (integrin subunit alpha 1)
- NRG1 (neuregulin 1)
- HMGA2 (high mobility group AT-hook 2)
- TMEM156 (transmembrane protein 156)
- MYH9 (myosin heavy chain 9)
- NAMPT (nicotinamide phosphoribosyltransferase)
- ITGA2 (integrin subunit alpha 2)
- GLIS3 (GLIS family zinc finger 3)
- TMSB4X (thymosin beta 4 X-linked)
- EXT1 (exostosin glycosyltransferase 1)
- ABCA1 (ATP binding cassette subfamily A member 1)
- OSMR (oncostatin M receptor)
- ASPH (aspartate beta-hydroxylase)
- AKAP12 (A-kinase anchoring protein 12)
- APP (amyloid beta precursor protein)
- CXCL8 (C-X-C motif chemokine ligand 8)
- ETV6 (ETS variant transcription factor 6)
- HIPK2 (homeodomain interacting protein kinase 2)
- ETV1 (ETS variant transcription factor 1)
- SFTPA2 (surfactant protein A2)
- SMOX (spermine oxidase)
- HMGB3 (high mobility group box 3)
- SYT1 (synaptotagmin 1)
- MKI67 (marker of proliferation Ki-67)
- DDX5 (DEAD-box helicase 5)
- NTN4 (netrin 4)
- CENPF (centromere protein F)
- RAI14 (retinoic acid induced 14)
- HNRNPU (heterogeneous nuclear ribonucleoprotein U)
- CALM2 (calmodulin 2)
- LOC112694756 (uncharaterized LOC112694756)
- AHR (aryl hydrocarbon receptor)
- ASPM (assembly factor for spindle microtubules)
- SQSTM1 (sequestosome 1)
- TSC22D1 (TSC22 domain family member 1)
- HLA-B (major histocompatibility complex, class I, B)
- CD44 (CD44 molecule (IN blood group))
- TPR (translocated promoter region, nuclear basket protein)
- HIF1A (hypoxia inducible factor 1 subunit alpha)
- TM4SF1 (transmembrane 4 L six family member 1)
- SSH1 (slingshot protein phosphatase 1)
- PELO (pelota mRNA surveillance and ribosome rescue factor)
- MAML2 (mastermind like transcriptional coactivator 2)
- DHRS3 (dehydrogenase/reductase 3)
- AOPEP (aminopeptidase O (putative))
- KLHL5 (kelch like family member 5)
- FRY (FRY microtubule binding protein)
- NRP1 (neuropilin 1)
- ARL6IP1 (ARL6 interacting reticulophagy regulator 1)
- ARHGAP35 (Rho GTPase activating protein 35)
- CAB39 (calcium binding protein 39)
- LAMC1 (laminin subunit gamma 1)
- SMAD3 (SMAD family member 3)
- VCL (vinculin)
- ABCC3 (ATP binding cassette subfamily C member 3)
- DNAH5 (dynein axonemal heavy chain 5)
- CXCL1 (C-X-C motif chemokine ligand 1)
- EREG (epiregulin)
- FBN1 (fibrillin 1)
- ZC3H12C (zinc finger CCCH-type containing 12C)
- PTPN12 (protein tyrosine phosphatase non-receptor type 12)
- THBS1 (thrombospondin 1)
- LAMA4 (laminin subunit alpha 4)
- PLEC (plectin)
- ADD3 (adducin 3)
- SMURF2 (SMAD specific E3 ubiquitin protein ligase 2)
- B4GALT5 (beta-1,4-galactosyltransferase 5)
- GLUL (glutamate-ammonia ligase)
- SEPTIN9 (septin 9)
- PLEKHA5 (pleckstrin homology domain containing A5)
- CDH11 (cadherin 11)
- GOLGA3 (golgin A3)
- ATP2B4 (ATPase plasma membrane Ca2+ transporting 4)
- FOXP1 (forkhead box P1)
- EFNA5 (ephrin A5)
- SOS1 (SOS Ras/Rac guanine nucleotide exchange factor 1)
- SOX4 (SRY-box transcription factor 4)
- BPTF (bromodomain PHD finger transcription factor)
- KLF10 (KLF transcription factor 10)
- TNS3 (tensin 3)
- HNRNPK (heterogeneous nuclear ribonucleoprotein K)
- CTSB (cathepsin B)
- HUWE1 (HECT, UBA and WWE domain containing E3 ubiquitin protein ligase 1)
- CLTC (clathrin heavy chain)
- FAM20C (FAM20C golgi associated secretory pathway kinase)
- SKAP2 (src kinase associated phosphoprotein 2)
- MAP3K5 (mitogen-activated protein kinase kinase kinase 5)
- BICC1 (BicC family RNA binding protein 1)
- HLA-A (major histocompatibility complex, class I, A)
- PTPRE (protein tyrosine phosphatase receptor type E)
- ANKRD28 (ankyrin repeat domain 28)
- NRIP1 (nuclear receptor interacting protein 1)
- RUNX2 (RUNX family transcription factor 2)
- TFPI2 (tissue factor pathway inhibitor 2)
- HS2ST1 (heparan sulfate 2-O-sulfotransferase 1)
- DST (dystonin)
- NUMA1 (nuclear mitotic apparatus protein 1)

Decreased expression (100):
GAPDH HSP90B1 NDRG1 PTMA FTH1 HSPA5 RPS6 PABPC1 FTL HILPDA RBPJ MT2A VIM TMSB10 CD109 GBE1 ARID4B RPL37A RPLP1 ERO1A RPS12 RPS19 BIRC6 FAM13A RPL12
P4HB RPL23 GOLGA4 RPL26 DNAJC3 OGA SLC2A3 GFPT1 RAB1A HELZ RPS3 RPL9 MRPS6 GRB10 RABGEF1 COPA RPL31 TRIO RPL35A RTN4 KCNMA1 RPS8 UBA6 RPS27 SOD2
WSB1 RICTOR RPL28 RPS20 GNAS TAX1BP1 RPL19 PUM2 RACK1 RPL34 RBM39 KMT2E SLC5A3 CADM1 SPAG9 APBB2 XPO1 RAB6A CTBP2 SETD5 RPS16 ZNF292 HSPD1 RPS25 PAG1
GPC6 RPL8 NAP1L1 HMGA1 ACBD3 TPD52 SRP54 ELL2 PAFAH1B1 TOMM20 PPP1CB FBXO11 GARS1 FBXW11 RPS24 REV3L PDIA6 YME1L1 DSTN NUP58 LGALS1 RAB3GAP1 SEPTIN2 BRWD1 NPEPPS
